Organism: Homo sapiens
Source: Enrichr library MCF7 Perturbations from GEO
Set type: genes differentially expressed in MCF7 cells after a perturbation
Resource: http://www.ncbi.nlm.nih.gov/geo/

Up-regulated or higher (297):
ABRACL, ACTL6A, ADRM1, AHCY, ALDOA, AP1S1, AP2M1, AP2S1, ARF3, ARMCX6, ARPC1B, ATP5F1B, ATP5F1E, ATP5MC3, ATP5ME, ATP5MF, ATP5MG, ATP5MJ, ATP5MK, ATP6AP1, ATP6V0B, ATP6V0D1, ATP6V1F, ATRAID, AUP1,
B2M, BAMBI, BCAS3, BEX3, BLVRB, BRK1, C12orf57, C19orf33, C1QBP, CAPNS1, CBX4, CCNI, CD63, CDIPT, CEBPB, CERS2, CFL1, CHCHD2, CIAO2A, CIB1, CLDN7, CLIC1, CMC1, CNIH1, COX4I1,
COX5A, COX5B, COX6A1, COX6B1, COX7A2, COX7A2L, COX7B, COX8A, COXFA4, CSNK2B, CSRP1, CUTA, CYBA, CYC1, DCTN3, DCTPP1, DCXR, DDIT4, DDOST, DOLPP1, DPM1, DYNLL1, DYNLT1, EEF1A2, EEF1B2,
EEF1D, EEF1G, EEF2, EIF3I, ELOB, ELOF1, F8A1, FAU, FIS1, FTH1, FTH1P5, FTL, G6PD, GABARAP, GABARAPL2, GADD45A, GCSHP5, GDF15, GNB2, GNG5, GPX4, H2AC19, H2BC12, H4C3, HDGF,
HLA-A, HMOX1, HSD17B10, HSPA1A, HSPB1, HSPB8, ID1, ID3, IER2, IER3, IER5, IFITM3, IRF2BPL, ISCA2, ISCU, ISG15, ISOC1, JUP, KDELR2, KIAA1191, KLF10, KRT80, LAMTOR1, LAMTOR5, LAPTM4A,
LAPTM4B, LASP1, LGALS1, LOC728825, LSM5, MAGED1, MARCKSL1, MCRIP2, MDH2, MDK, METRNL, MIF, MKNK2, MMADHC, MPLKIP, MRPL10, MRPL36, MRPL49, MRPL9, MRPS24, MT-CO3, MTCH1, MZT2A, NAA38, NAA50,
NAXE, NDUFA1, NDUFA13, NDUFA3, NDUFB11, NDUFB2, NDUFB4, NDUFB9, NDUFC1, NDUFS6, NDUFS8, NELFCD, NHERF1, NHP2, NICOL1, NME1-NME2, NME4, NOP53, NPTN, NQO1, NTAQ1, OAZ1, PARD6B, PDLIM1, PDZD11,
PFDN5, PFN1, PFN2, PGAM1, PHB1, PHB2, PHLDA2, POLE3, POLR1D, POLR2I, POLR2J, POLR2K, PPA1, PPP1CA, PPP4C, PRDX1, PRDX4, PRDX5, PRDX6, PRELID1, PRR13, PRSS23, PSAP, PSMA6, PSMB3,
PSMB5, PSMB6, PSMD8, PTMAP5, PTTG1IP, PUF60, RAB5IF, RBM4, RBX1, RHOC, RNASEK, RNF11, RNF114, RNF149, RNPEP, RNPS1, RPA3, RPL13, RPL13A, RPL18, RPL18AP3, RPL19, RPL28, RPL29, RPL36,
RPL4, RPL8, RPLP0P6, RPS11, RPS13, RPS14P3, RPS25, RPS26, RPS29, RPS3, RPS5, RPS8, RPS9, RTN4, RXRA, S100A11, S100P, SAC3D1, SEC61B, SEC61G, SERF2, SF3B5, SLC25A6, SMARCD2, SSR2,
SSR4, STRA13, STUB1, SUMO3, SYNGR2, TAGLN2, TAX1BP3, TIMP1, TKT, TMED9, TMEM14B, TMEM14C, TMEM183BP, TMEM205, TMEM258, TMEM9, TNFRSF12A, TOMM5, TPD52L2, TPI1, TRIM16, TRMT112, TSPYL1, TSPYL4, TST,
TUBB, TUBB2A, TUBB3, TUFT1, UBA52, UBE2E3, UBE2S, UQCR10, UQCR11, UQCRC1, UQCRFS1, UQCRQ, USP11, USP32P2, VPS25, WDR83OS, YBX1, YBX3, YWHAG, ZFAS1, ZNF593, ZNHIT1

Down-regulated or lower (303):
PGRMC1, PPIA, PLOD2, HNRNPA1P10, NT5C3A, PBK, RRM1, HSP90AB1, PRPF40A, EEIG2, CCT8, ZNG1A, TOP1, EPRS1, HMGB2, RPL34, RUMY4, EIF2S2, KIF5B, BPTF, ALCAM, KARS1, ACTR2, CCND1, TFRC,
ANP32B, GSTM3, HACD3, MT-ND2, PSMC2, EMP2, SPPL2A, EIF4H, CALM2, SBDS, HIF1A, NOP58, PSMA4, BIRC6, CDV3, C2CD5, MT-CO2, NPM1, UBXN4, SLC38A2, USP1, HAT1, MYO5C, GLO1, HMGN1,
AGR2, TBC1D9, NUP107, CALM1, HNRNPA3, RPS24, RPL23A, GNPNAT1, CBX1, CSDE1, PDCD10, HSPE1, MRFAP1, RPL6, DDX21, SHLD2, SLC39A6, KYNU, TOPBP1, MALAT1, RAD51C, TSPAN13, C2orf69, HMGB3, TUBA1C,
NBPF14, ZCRB1, BUB1B, RPS18, EIF3H, IARS1, TRIM37, H3-3B, PTGES3, TUBA1B, FEN1, GDI2, RASEF, ZMPSTE24, CAV1, HMCN1, NAE1, NRIP1, COPB1, DARS1, KRT18, MPHOSPH10, KPNB1, H3P6, NBPF15,
NUSAP1, HNRNPA2B1, NARS1, MTIF2, INTS2, MTDH, BAZ1A, TPT1, EIF3A, RPS4X, CEBPZ, RPS6KB1, EIF2S1, RPL30, CDK1, PCLAF, NBPF9, TUBD1, NBPF10, BLOC1S5, PIK3R1, TPR, GGCT, RARS1, DYNC1I2,
SF3B1, CACYBP, CEP55, DKC1, EIF2A, YME1L1, ARMC1, AMIGO2, SMIM14, RPN2, AGR3, SUCO, ACTG1, DHX15, RPL24, RAD21, MLH1, HMGN2, ELF1, ANP32E, CDK2AP1, CYP1B1, PTMA, TTC3, PRC1,
RBBP7, MGP, SYTL2, SYTL5, SRP9, TRMT5, RTRAF, CCT2, SETP4, TFF1, SNRPD3, CA2, NACA, RPL36AL, PMPCB, BUB3, SLC6A14, NSA2, CDKN3, CCT6A, DCPH1, GLA, HSPH1, PSMD1, PSMC5,
MATR3, ARL6IP1, MT-CO1, SYAP1, RAN, CLTC, TOP2A, SLC25A5, EEF1A1, PSMC1, OSBPL9, NET1, MAPK6, DDX1, PRKAR1A, HEXB, MYO6, UGDH, DYNLT3, DKK1, NCAPG2, NRCAM, SRP54, IDI1, PSMD12,
RNF13, GNL3, PSMA1, THOC2, BMI1, PSMD14, GNA13, RPL41, ASPM, LDHA, TAX1BP1, LPCAT1, LUC7L3, HMMR, ELOVL7, PABPC1, DDX3X, EEF1A1P9, RPS20, GET1, RPSA, STAG2, NOL11, SUPT16H, ITGAV,
GTF2IP1, TRIM33, ZWILCH, RPS6, KTN1, CCDC47, RSRC2, DEK, KIF20A, DNAJA1, EPS8, SMC4, HSPA5, SERPINA3, TCEAL3, ZWINT, HSP90AA1, BRIP1, VBP1, HSP90B1, PSMD6, EIF3E, LXN, MELK, DBF4,
SERBP1, WWP1, RBBP8, RPL32, ZC3H11A, DLGAP5, SEMA3C, NCOA4, NUCKS1, ANLN, RAB1A, MRPL3, SLC38A1, SKA2, TPD52L1, HSPD1, HMGB1, SLC25A3, RHOBTB3, CCT5, DDX5, HLTF, XRCC5, SSB, SET,
NBN, NMD3, RPF2, MTHFD1, RDX, TOP2B, PSMC6, EIF5, ETFA, CBX3, PRR11, RRM2, RPL13AP6, RFC4, TCEAL4, RMI1, ATAD2, CSE1L, DSP, SMC3, GAPDH, RAB31, YWHAB, BCAS2, MIR21,
COX6C, BCLAF1, NBPF11

Gene set: transfection with siRNA targeting metastasis suppressor AKAP12 GSE53668 mcf7:260
Study: GSE53668
